Organism: Homo sapiens
Source: Enrichr library LINCS L1000 Chem Pert Consensus Sigs
Set type: genes differentially expressed after treatment with a drug or compound
Resource: https://maayanlab.cloud/sigcom-lincs/#/Download

Up-regulated or higher (248):
PAM, TRIP6, PLAAT3, DTL, IRS2, ADH1B, ZCCHC24, ADRB2, IGFBP6, RRAS2, TFF1, GINS1, SCD, PLEKHM1, GNAS, ARMCX1, DPYSL2, PRKCI, PCK2, WASHC4, FMO3, STK10, PLEKHA5, DCN, SNAI2,
NRCAM, VPS13C, OSBPL10, PLEKHJ1, COL11A1, AMOTL2, COL16A1, SCUBE2, RAB2A, SRPK2, SLC7A5, PLAT, DUT, ASAP2, NELL2, SPARC, SDC1, MAGED1, EIF5, DACH1, TMEM164, FBXO11, INAVA, BTG2, RAC2,
PDZD2, IPO13, NVL, KCNJ16, MDFIC, MXRA7, CAVIN3, STAT4, MINPP1, BHLHE41, COMP, SCG5, TOP2A, KRT8, SERPINB7, SOX5, INHBA, BHMT2, CADM1, ASS1, ACADVL, IL16, PRKAR2B, GPNMB, HDAC9,
C1QTNF3, SORBS1, G0S2, AKR1C2, TMEM255A, SLC6A8, PNKP, ARHGEF40, PXDN, PDE4DIP, SEMA5A, LUM, HACD1, LRRC15, CDH2, TLE4, PRKACB, CTSB, S100A10, C2CD5, C1S, IDH1, CTNND1, SCNN1A, UBE2C,
FUT8, AMDHD2, NPY1R, RTN3, LPL, OPTN, AMPH, SDCBP, CENPU, TMPRSS3, FEZ1, CTSD, CTSK, ADCY7, SPP1, PRKCA, ALCAM, CTBP2, AZGP1, MAOA, PIM1, COL10A1, ABAT, TIMP3, ACAN,
KLK5, GAS1, CFB, APPL2, EFR3A, TNNT1, TST, VCAN, SERPINB2, ZWINT, ST6GALNAC2, IKZF1, NCOA2, SHMT2, NOX4, SMC1A, FABP4, F12, RBM34, ECM2, ITM2C, LAMC1, HAS2, AHNAK2, RNF144A,
CDK1, FBP1, GSDME, RAD51AP1, RRM2, KIF11, GPX1, FNBP1L, MSLN, PRKD3, ITGBL1, IFI27, FXYD3, GPER1, SEMA3C, MELK, EGFL6, DLD, GREM1, NDN, THBS2, PTGES, AOX1, EXT1, NEK7,
FBLN1, ANK2, PAFAH1B1, DENND1B, TBC1D9, TNS3, XYLT1, CARD10, ADIPOQ, RAB31, AAMDC, DEGS1, FOSL2, IFRD2, SOX11, PACSIN2, REC8, KCNS3, FKBP9, RBP4, ARFGEF1, PLCB1, ID4, MLPH, RPS4Y1,
FZD2, ITGB4, SCGB2A2, PTGER4, PCLAF, KLF5, GSPT2, CD81, ASPN, IFI16, GCNT1, NRIP1, OSBPL8, SPON2, MME, RECK, MFAP5, PPFIA1, FIS1, FBXO21, ZNF217, TCN1, CHAC1, MYOF, MEOX2,
TNIP1, CD9, TMEM176B, IL1A, MMD, WDR26, CRISPLD2, CARMIL1, MN1, NR3C1, COL6A1, PLIN1, E2F2, NUSAP1, KRT7, GOLGA8H, SLC1A5, TOX, PIK3CD, PDGFRL, PRUNE2, LMCD1, CYB5R2

Down-regulated or lower (249):
MX1, TBP, EIF3I, CXCL8, HSPE1, MAP7, SFTPC, S100A9, CALD1, EIF3E, DNAJA1, LIMCH1, NMU, TUBB2A, PTDSS1, MEF2C, IGFBP4, HSPA8, UQCRC2, CD93, SELENOP, IGFBP5, NOTCH3, MARCKSL1, AFP,
MPZL2, CAVIN2, EMCN, RPP40, EPAS1, GPR37, ALDH1A1, STC1, MMP7, COL4A2, RNASET2, ABLIM1, C1QA, HSPA4L, POLR1D, RSL1D1, LMO2, SERPINI1, LGALS9, ZNF665, CREB3L2, SELL, PADI2, MAL, NCALD,
KCNMB1, HIC2, IFI44L, ELOVL5, PRMT5, KLHL23, TRAPPC2L, MOB4, CHSY1, RPL35A, VAMP5, IKBKE, LY6D, OLA1, RGCC, PPOX, DPH5, NXF1, DKK1, YME1L1, MYH11, RBP1, IPCEF1, ENC1, A2M,
FCGBP, ADAM19, WIF1, DMBT1, SCD5, LPAR2, HOPX, S100A2, WFDC1, HSPB8, PEBP1, DNMBP, CD34, HS3ST1, PFKL, IGBP1, TRH, TBX3, YES1, NARF, GIMAP4, GSN, ACSL5, SPARCL1, SERPINA3,
ID1, S100A8, IFITM1, VAMP8, GDI2, AQP1, LAGE3, TNFRSF21, GOLT1B, ACTG2, PTPN2, ENG, SF3B5, VWF, FGG, GLUL, LYRM4, UBE2G2, CXCL10, CLCA1, SPATS2L, TCF7, DIRAS3, CIAO3, FXR1,
SATB2, OLFM1, VSIG4, ZNF430, DBI, GATA2, CCT8, PRKRA, COLEC12, RMND1, PTGDS, RELN, CXADR, CCDC86, FCGR3B, GIMAP5, PSMB1, ZBTB38, USP7, PNO1, DIO2, FERMT1, ASXL2, COL15A1, QRSL1,
CP, NFATC4, HNMT, SDC2, PGAM1, HSPD1, MPC1, ADGRF5, KAZN, AGPAT5, FAM107A, CST6, CHMP6, COL18A1, TSPAN5, ID2, IFT57, TF, CACNB2, CD163, CDC42, TM4SF1, RPL14, APOLD1, IMPA2,
METTL8, FOXF1, IFITM2, PHF10, AQP4, ADARB1, EFHD1, CCNB1IP1, POLG2, CLU, ANGPT2, ACTA2, NES, TFPI, CLEC2B, TSPAN12, PLXND1, TGFBR2, LETMD1, MGP, TCP1, SELP, RHOB, MSX1, FGFR4,
SOX9, HBB, CREM, SKAP2, IGF1, KRT5, RBMX, IFI44, RNASE2, SERPINB9, EIF1AY, CD200, GPATCH8, BAG2, RARRES1, BEX1, CHPT1, PRKCQ, LAP3, MYLIP, CDC123, ANGPT1, COL1A2, UFC1, DLK1,
PI3, ID3, ZNF586, E2F5, ITPR1, LAMP3, SSR2, MMP12, MRPL18, SLC25A5, COL21A1, CNN3, GASK1B, DDOST, EZR, NIP7, EDN3, PDCD2, RNASE1, CPVL, FGFR3, COL3A1, OXA1L, PROM1

Gene set: Ledipasvir
